Gene set: BRD-K77014406_4-Isopropoxy-2-(3-methoxy-phenyl)-quinazoline BRD-K77014406_HEPG2_6.0_h_10.0_um
Species: Homo sapiens
Database: Harmonizome dataset LINCS L1000 CMAP Signatures of Differentially Expressed Genes for Small Molecules
Set type: small molecule perturbation
Association: gene-small molecule associations by differential expression of gene following small molecule perturbation
Measurement: gene expression by L1000 assay

Increased expression (68):
- 1060P11.3
- ACKR3 (atypical chemokine receptor 3)
- ADGRF5 (adhesion G protein-coupled receptor F5)
- ADM (adrenomedullin)
- ALOX5 (arachidonate 5-lipoxygenase)
- ANXA4 (annexin A4)
- ARL4C (ARF like GTPase 4C)
- ARMCX1 (armadillo repeat containing X-linked 1)
- ATF3 (activating transcription factor 3)
- BTG2 (BTG anti-proliferation factor 2)
- C6orf62 (chromosome 6 open reading frame 62)
- CADM1 (cell adhesion molecule 1)
- CAMSAP2 (calmodulin regulated spectrin associated protein family member 2)
- CAST (calpastatin)
- CCN2 (cellular communication network factor 2)
- CD52 (CD52 molecule)
- CD9 (CD9 molecule)
- CD93 (CD93 molecule)
- CHI3L1 (chitinase 3 like 1)
- CLEC2B (C-type lectin domain family 2 member B)
- CPE (carboxypeptidase E)
- CRABP1 (cellular retinoic acid binding protein 1)
- CXCL14 (C-X-C motif chemokine ligand 14)
- CYP4B1 (cytochrome P450 family 4 subfamily B member 1)
- DENND1B (DENN domain containing 1B)
- DKK3 (dickkopf Wnt signaling pathway inhibitor 3)
- DNMT3A (DNA methyltransferase 3 alpha)
- EDN1 (endothelin 1)
- EIF5 (eukaryotic translation initiation factor 5)
- EPAS1 (endothelial PAS domain protein 1)
- FHL1 (four and a half LIM domains 1)
- FLT1 (fms related receptor tyrosine kinase 1)
- FRZB (frizzled related protein)
- FZD1 (frizzled class receptor 1)
- GAL (galanin and GMAP prepropeptide)
- GPNMB (glycoprotein nmb)
- GUCY1A1 (guanylate cyclase 1 soluble subunit alpha 1)
- H2BC5 (H2B clustered histone 5)
- HBB (hemoglobin subunit beta)
- HCAR3 (hydroxycarboxylic acid receptor 3)
- IDO1 (indoleamine 2,3-dioxygenase 1)
- IGHM (immunoglobulin heavy constant mu)
- KDR (kinase insert domain receptor)
- LMO3 (LIM domain only 3)
- LPAR6 (lysophosphatidic acid receptor 6)
- MPZL2 (myelin protein zero like 2)
- NOTCH1 (notch receptor 1)
- NPTX2 (neuronal pentraxin 2)
- PCLO (piccolo presynaptic cytomatrix protein)
- PDZD2 (PDZ domain containing 2)
- PLAU (plasminogen activator, urokinase)
- PTGER4 (prostaglandin E receptor 4)
- RARRES2 (retinoic acid receptor responder 2)
- RGCC (regulator of cell cycle)
- RND3 (Rho family GTPase 3)
- RNF128 (ring finger protein 128)
- ROBO1 (roundabout guidance receptor 1)
- RSAD2 (radical S-adenosyl methionine domain containing 2)
- SFRP4 (secreted frizzled related protein 4)
- SLCO3A1 (solute carrier organic anion transporter family member 3A1)
- SNAI2 (snail family transcriptional repressor 2)
- SNX7 (sorting nexin 7)
- SPON2 (spondin 2)
- TCF4 (transcription factor 4)
- TLE1 (TLE family member 1, transcriptional corepressor)
- TYROBP (transmembrane immune signaling adaptor TYROBP)
- VEGFA (vascular endothelial growth factor A)
- VWF (von Willebrand factor)

Decreased expression (41):
- SRSF9 (serine and arginine rich splicing factor 9)
- TCN1 (transcobalamin 1)
- DKK1 (dickkopf Wnt signaling pathway inhibitor 1)
- TFF1 (trefoil factor 1)
- MAMLD1 (mastermind like domain containing 1)
- GMDS (GDP-mannose 4,6-dehydratase)
- PSAT1 (phosphoserine aminotransferase 1)
- SELL (selectin L)
- TSPAN8 (tetraspanin 8)
- SLC39A6 (solute carrier family 39 member 6)
- LTBP3 (latent transforming growth factor beta binding protein 3)
- ME2 (malic enzyme 2)
- SLC1A1 (solute carrier family 1 member 1)
- INPP4B (inositol polyphosphate-4-phosphatase type II B)
- SERPINE2 (serpin family E member 2)
- GPRC5A (G protein-coupled receptor class C group 5 member A)
- LTF (lactotransferrin)
- CDH2 (cadherin 2)
- SRC (SRC proto-oncogene, non-receptor tyrosine kinase)
- SLC27A2 (solute carrier family 27 member 2)
- COL9A3 (collagen type IX alpha 3 chain)
- CYBA (cytochrome b-245 alpha chain)
- TLR4 (toll like receptor 4)
- CCL19 (C-C motif chemokine ligand 19)
- CTSH (cathepsin H)
- TNFRSF11B (TNF receptor superfamily member 11b)
- PIP4K2A (phosphatidylinositol-5-phosphate 4-kinase type 2 alpha)
- SERPINA3 (serpin family A member 3)
- EXOSC4 (exosome component 4)
- CYFIP2 (cytoplasmic FMR1 interacting protein 2)
- CLU (clusterin)
- LOC100505650
- ATXN1 (ataxin 1)
- NCOA4 (nuclear receptor coactivator 4)
- NUP210 (nucleoporin 210)
- NAT1 (N-acetyltransferase 1)
- TFF3 (trefoil factor 3)
- CASP2 (caspase 2)
- MSRB2 (methionine sulfoxide reductase B2)
- AMFR (autocrine motility factor receptor)
- ADAMTS1 (ADAM metallopeptidase with thrombospondin type 1 motif 1)
